CPC012 PC3 24H-BRD-A41250203-10.0
Homo sapiens, Enrichr library LINCS L1000 Chem Pert

Set type: genes differentially expressed after treatment with a drug or compound
Resource: https://clue.io/

Up-regulated or higher (118):
- ABR (ABR activator of RhoGEF and GTPase)
- ADCYAP1 (adenylate cyclase activating polypeptide 1)
- ADH5 (alcohol dehydrogenase 5 (class III), chi polypeptide)
- AKAP8L (A-kinase anchoring protein 8 like)
- AKAP9 (A-kinase anchoring protein 9)
- AP2S1 (adaptor related protein complex 2 subunit sigma 1)
- APOE (apolipoprotein E)
- APPBP2 (amyloid beta precursor protein binding protein 2)
- AURKA (aurora kinase A)
- BTN2A2 (butyrophilin subfamily 2 member A2)
- C11orf71 (chromosome 11 open reading frame 71)
- C5 (complement C5)
- CACNA1B (calcium voltage-gated channel subunit alpha1 B)
- CALD1 (caldesmon 1)
- CALM3 (calmodulin 3)
- CCDC59 (coiled-coil domain containing 59)
- CCKBR (cholecystokinin B receptor)
- CCND2 (cyclin D2)
- CD44 (CD44 molecule (IN blood group))
- CD93 (CD93 molecule)
- CEP104 (centrosomal protein 104)
- CFH (complement factor H)
- CLEC16A (C-type lectin domain containing 16A)
- COCH (cochlin)
- DICER1 (dicer 1, ribonuclease III)
- DSN1 (DSN1 component of MIS12 kinetochore complex)
- DYNC1LI1 (dynein cytoplasmic 1 light intermediate chain 1)
- EDEM3 (ER degradation enhancing alpha-mannosidase like protein 3)
- EHD2 (EH domain containing 2)
- ELAC2 (elaC ribonuclease Z 2)
- ENTREP3 (endosomal transmembrane epsin interactor 3)
- ERG (ETS transcription factor ERG)
- ESR1 (estrogen receptor 1)
- ETV2 (ETS variant transcription factor 2)
- FOXC2 (forkhead box C2)
- GPR107 (G protein-coupled receptor 107)
- GRIK1 (glutamate ionotropic receptor kainate type subunit 1)
- GTF2E2 (general transcription factor IIE subunit 2)
- HNF4G (hepatocyte nuclear factor 4 gamma)
- HSP90B1 (heat shock protein 90 beta family member 1)
- IFT22 (intraflagellar transport 22)
- IPO13 (importin 13)
- IQCH (IQ motif containing H)
- ITGA5 (integrin subunit alpha 5)
- ITGA6 (integrin subunit alpha 6)
- KAT7 (lysine acetyltransferase 7)
- KDM4A (lysine demethylase 4A)
- KHDRBS3 (KH RNA binding domain containing, signal transduction associated 3)
- KIF18B (kinesin family member 18B)
- L1CAM (L1 cell adhesion molecule)
- LAIR2 (leukocyte associated immunoglobulin like receptor 2)
- LAMP2 (lysosome associated membrane protein 2)
- LIMCH1 (LIM and calponin homology domains 1)
- LOC100499177
- LOC220594
- LOX (lysyl oxidase)
- LOXL2 (lysyl oxidase like 2)
- MAU2 (MAU2 sister chromatid cohesion factor)
- MBNL1 (muscleblind like splicing regulator 1)
- MELK (maternal embryonic leucine zipper kinase)
- MLNR (motilin receptor)
- MPIG6B (megakaryocyte and platelet inhibitory receptor G6b)
- NEUROG3 (neurogenin 3)
- NFIB (nuclear factor I B)
- NPAS1 (neuronal PAS domain protein 1)
- NPTN (neuroplastin)
- NPTX1 (neuronal pentraxin 1)
- NPY (neuropeptide Y)
- ODR4 (odr-4 GPCR localization factor homolog)
- OR10H2 (olfactory receptor family 10 subfamily H member 2)
- OTOF (otoferlin)
- P4HA2 (prolyl 4-hydroxylase subunit alpha 2)
- PAGR1 (PAXIP1 associated glutamate rich protein 1)
- PATJ (PATJ crumbs cell polarity complex component)
- PBX1 (PBX homeobox 1)
- PHGDH (phosphoglycerate dehydrogenase)
- PKLR (pyruvate kinase L/R)
- PKP3 (plakophilin 3)
- PLCB3 (phospholipase C beta 3)
- PLXNA1 (plexin A1)
- PMEPA1 (prostate transmembrane protein, androgen induced 1)
- PNLIPRP2 (pancreatic lipase related protein 2 (gene/pseudogene))
- POLR1HASP (POLR1H antisense, pseudogene)
- PPCDC (phosphopantothenoylcysteine decarboxylase)
- PRCP (prolylcarboxypeptidase)
- PRY (PTPN13 like Y-linked)
- PTK2B (protein tyrosine kinase 2 beta)
- PTMA (prothymosin alpha)
- PTPRF (protein tyrosine phosphatase receptor type F)
- RAB2A (RAB2A, member RAS oncogene family)
- RAD50 (RAD50 double strand break repair protein)
- REG1CP (regenerating family member 1 gamma, pseudogene)
- RFPL2 (ret finger protein like 2)
- SORBS1 (sorbin and SH3 domain containing 1)
- SOX11 (SRY-box transcription factor 11)
- SPICE1 (spindle and centriole associated protein 1)
- TAF1A (TATA-box binding protein associated factor, RNA polymerase I subunit A)
- TLCD3A (TLC domain containing 3A)
- TMEM97 (transmembrane protein 97)
- UBAP2L (ubiquitin associated protein 2 like)
- UBE2C (ubiquitin conjugating enzyme E2 C)
- UBQLN2 (ubiquilin 2)
- VWA7 (von Willebrand factor A domain containing 7)
- WASHC3 (WASH complex subunit 3)
- WNT7A (Wnt family member 7A)
- WSB2 (WD repeat and SOCS box containing 2)
- ZFAND5 (zinc finger AN1-type containing 5)
- ZNF839 (zinc finger protein 839)
- ZNF84 (zinc finger protein 84)
- ZNF93 (zinc finger protein 93)
- ZNHIT1 (zinc finger HIT-type containing 1)
- ZNRF4 (zinc and ring finger 4)
- ZP2 (zona pellucida glycoprotein 2)
- ZPBP (zona pellucida binding protein)
- ZRSR2 (zinc finger CCCH-type, RNA binding motif and serine/arginine rich 2)
- ZSCAN12 (zinc finger and SCAN domain containing 12)
- ZYX (zyxin)
- ZZEF1 (zinc finger ZZ-type and EF-hand domain containing 1)

Down-regulated or lower (71):
AASDHPPT ADM AKT3 ALDH3B1 ALPK3 ALX3 AMACR ARPP19 ASB1 ASF1B ATP5MG ATP6V1D BHLHE40 C2 CACNB1 CARD10 CASP2 CBS CCDC33 CCDC40 CCL18 CCL5 CD207 CD209 CDT1
CENPM CENPS CEP83 CEP97 CES3 CLDN7 CLEC4M COPB2 CREB1 CSTF1 CYB561D2 DCAF6 DCP1A DDX3X DHRS2 DUSP3 ERG28 FAM120A FASTKD2 FBXO11 FIS1 GFI1B GH1 H2BC8 HAND2
HCN2 HDGFL3 HS3ST1 LINC01565 LSR NALF2 NFKB2 NRAS NUP133 PAK6 PIN1 PSMG1 PUM2 RAB15 RXYLT1 SESN1 TMCO1 TNFRSF21 TP53BP2 TXNL4B UBE2J1
